Set: BE-09-HN23_0.01uM
Species: Homo sapiens
Database: Harmonizome dataset NIBR DRUG-seq U2OS MoA Box Gene Expression Profiles
Description: Dose=0.01uM, Sligrl-NH2, F2RL1 agonist targeting F2RL1 (Novartis, 9831050)
Link: https://pubchem.ncbi.nlm.nih.gov/compound/9831050
Set type: drug perturbation
Association: gene-drug perturbation associations by differential expression of gene following drug perturbation
Measurement: gene expression by RNA-seq

Decreased expression (5):
MRPS6, TP53I13, COPS7A, DCUN1D5, CDKN2C
